PINK1 KO MOUSE GSE60413 SAMPLE 2263
Mus musculus, KEA3, kinase perturbations GEO library

Content: genes that change after a single kinase is perturbed (GEO study)

Genes (251):
Ecrg4 1700012B09Rik 1700072H12Rik Sertad4b Ccdc182 2010320O07Rik 2210408I21Rik Tmem45a2 2310043L19Rik 2610306M01Rik Gpr15lg 4632428C04Rik 4632433K11Rik 4921521D15Rik 4930444A19Rik 4930458D05Rik 4930505N22Rik 4930517N10Rik 4930554C24Rik 4930578I06Rik 4930579P08Rik 4933404K08Rik 4933409L14Rik Tex52 4933416O17Rik
4933424G06Rik 5430402E10Rik Fam241a 5830405M20Rik Depp1 Cfap300 9330118A15Rik 9530056K15Rik A2m A330094K24Rik A930002H02Rik Prr35 Actl7a Acy3 Ada Alas2 Aldh1l1 Anxa4 Apol7a Apold1 Arc Arhgef39 AU022793 Avp Bambi
BC024137 BC038268 BC062258 BC100530 Bnipl Btg2 C030015A19Rik C030023E24Rik C030046G05 C80865 Cacng1 Calml4 Casp4 Casq2 Ccdc107 Ccdc136 Ccdc87 Ccl27b Cd24a Cd99 Cdca5 Cdk1 Cdkn1a Cep83os Cfap263
Cldn2 Clta Cpz Crhr1 Cyp11b1 Cyp2a5 Cyp2r1 Cyp3a41b D11Ertd729e D4Ertd628e Dct Depdc7 Dmkn Dmxl1 Dnajb1 Dnajb13 Dr1 Dusp14 Dusp6 Dynlrb2 E330020D12Rik Ecscr Egr2 Egr4 Emx2
Fabp7 Fam163a Fam219a Fcrl2 Folh1 Fos Fosb Fosl2 Foxp1 Fxyd1 Gabrr2 Gamt Gdf10 Gdnf Gjb1 Gm2192 Gm10710 Gm12072 Gm13032 Spata31f1b Ccl27al Gm21953 Gm14632 Gm16201 Catspere2
Gm19500 Gm19816 GM19831 Gm19990 Gm20083 Litchi Rmst Gm3893 GM4250 Gm6936 Gm3892 Gm8350 Gm9895 Gm9900 Gpat2 Gpr18 Gstt2 Guca2a H4c11 Hba-a2 Hbb-b1 Hbb-b2 H2ac23 H3c14 H3c15
Hmga2-ps1 Hnrnpu Homer3 Hspa1a Hspa1b Igfbp2 Il13ra2 Il17b Insm1 Junb Kcne2 Kcng4 Kcnj13 Klf2 Klk6 Klk8 Klra3 Krt77 Krtap11-1 Lgi4 Lhx5 Lum Lyrm7 Lyz2 Mag
Mcm2 Mef2b Mest Mid1 Midn Mki67 Mmp20 Ms4a10 Nfu1 Nhlh1 Nr4a1 Nr4a3 Nrn1l Nxt2 Ogn Olfml3 Or5p57 Otx2os1 Pamr1 Pbk Pcdhb13 Pcdhb8 Pcsk1 Pdk4 Pdlim2
Pdyn Pi4k2b Pink1 Pla2g5 Plekhf1 Ppp1r14a Prl2a1 Pvalb Rai2 Rgs1 Rnd3 Rnf38 Rrm2 Rsrp1 S100a9 Sbsn Serpinf1 Shisa2 Slc25a35 Slc30a2 Slc4a5 Slc6a16 Slfn3 Sp8 Spata21
Spp1 Spsb4 Srsf10 Sstr5 Stk33 Sult3a1 Syt9 Tekt1 Tex26 Timd4 Tiparp Tmem132c Tmprss11a Tpm2 Trim13 Ttr Tuba3b Tuft1 Ube2c Vmn1r148 Vmn1r53 Vstm4 Xirp1 Xist Reg1
Zglp1
